BRD-K94176593_-666_MCF7_24.0_h_10.0_um
Homo sapiens, Harmonizome dataset LINCS L1000 CMAP Signatures of Differentially Expressed Genes for Small Molecules

Set type: small molecule perturbation
Association: gene-small molecule associations by differential expression of gene following small molecule perturbation
Measurement: gene expression by L1000 assay

Increased expression (72):
1060P11.3, A2M, ARHGAP29, ATP5PD, AURKA, CAPN2, CAV1, CAV2, CCL20, CCL5, CCN1, CD40, CHI3L1, CPA3, CRIM1, CXCL10, CXCL13, DLK1, DMXL2, DPYSL3, EPAS1, FABP4, FGFR2, FHL1, FLT1,
FN1, FST, FTH1, GADD45A, GAL, GJA1, H1-2, H2AC6, H2BC21, H2BC5, HMGCS2, HOMER3, IDO1, IGHM, IGKV1-5, IGLV3-19, IL7R, ITGB5, JAG1, KIF20A, KRT18, LGALS4, LMO3, MXRA7, NELL2,
NNMT, NPTX2, NUCB2, P4HB, PCK1, PCLO, PDGFC, PLA2G2A, PLVAP, PSRC1, PTPRC, RBP4, RGCC, S100A8, SLC7A11, SPRED2, TDO2, TIMP1, TPSAB1, TPSB2, TRHDE, ZNF91

Decreased expression (58):
- NOTCH2 (notch receptor 2)
- HSPA2 (heat shock protein family A (Hsp70) member 2)
- TACC1 (transforming acidic coiled-coil containing protein 1)
- TUBA1A (tubulin alpha 1a)
- KDM5D (lysine demethylase 5D)
- FIS1 (fission, mitochondrial 1)
- CTSB (cathepsin B)
- EAPP (E2F associated phosphoprotein)
- AHR (aryl hydrocarbon receptor)
- MBP (myelin basic protein)
- UBE2C (ubiquitin conjugating enzyme E2 C)
- HPRT1 (hypoxanthine phosphoribosyltransferase 1)
- AKR1C3 (aldo-keto reductase family 1 member C3)
- GATA3 (GATA binding protein 3)
- NET1 (neuroepithelial cell transforming 1)
- COG5 (component of oligomeric golgi complex 5)
- ESR1 (estrogen receptor 1)
- MELK (maternal embryonic leucine zipper kinase)
- LARP4B (La ribonucleoprotein 4B)
- CHPT1 (choline phosphotransferase 1)
- CD59 (CD59 molecule (CD59 blood group))
- MXI1 (MAX interactor 1, dimerization protein)
- DNAJB1 (DnaJ heat shock protein family (Hsp40) member B1)
- UCP2 (uncoupling protein 2)
- HOXC6 (homeobox C6)
- PRKCD (protein kinase C delta)
- FXYD3 (FXYD domain containing ion transport regulator 3)
- S100A11 (S100 calcium binding protein A11)
- RAB11FIP1 (RAB11 family interacting protein 1)
- UBE2A (ubiquitin conjugating enzyme E2 A)
- RNASE4 (ribonuclease A family member 4)
- AMD1 (adenosylmethionine decarboxylase 1)
- NOLC1 (nucleolar and coiled-body phosphoprotein 1)
- SPDEF (SAM pointed domain containing ETS transcription factor)
- RAB31 (RAB31, member RAS oncogene family)
- TCN1 (transcobalamin 1)
- RETREG1 (reticulophagy regulator 1)
- FOXO3 (forkhead box O3)
- OPN3 (opsin 3)
- TBX2 (T-box transcription factor 2)
- CYP1B1 (cytochrome P450 family 1 subfamily B member 1)
- WEE1 (WEE1 G2 checkpoint kinase)
- RNMT (RNA guanine-7 methyltransferase)
- ENO2 (enolase 2)
- SOX4 (SRY-box transcription factor 4)
- SORD (sorbitol dehydrogenase)
- MUC5AC (mucin 5AC, oligomeric mucus/gel-forming)
- CDK19 (cyclin dependent kinase 19)
- TLCD3A (TLC domain containing 3A)
- ID2 (inhibitor of DNA binding 2)
- UNG (uracil DNA glycosylase)
- PCLAF (PCNA clamp associated factor)
- NUP98 (nucleoporin 98 and 96 precursor)
- SLC6A14 (solute carrier family 6 member 14)
- TOP2A (DNA topoisomerase II alpha)
- CDK1 (cyclin dependent kinase 1)
- CELF2 (CUGBP Elav-like family member 2)
- MYC (MYC proto-oncogene, bHLH transcription factor)
